Set: CPC006 A673 6H-tpca-1-10.0
Species: Homo sapiens
Database: Enrichr library LINCS L1000 Chem Pert
Set type: genes differentially expressed after treatment with a drug or compound
Resource: https://clue.io/

Up-regulated or higher (81):
- PLXNB1 (plexin B1)
- WDR83OS (WD repeat domain 83 opposite strand)
- CSN1S1 (casein alpha s1)
- GUCY2C (guanylate cyclase 2C)
- CRB1 (crumbs cell polarity complex component 1)
- KARS1 (lysyl-tRNA synthetase 1)
- CDK16 (cyclin dependent kinase 16)
- DNTTIP2 (deoxynucleotidyltransferase terminal interacting protein 2)
- KIF2C (kinesin family member 2C)
- ECE2 (endothelin converting enzyme 2)
- ADAMTSL3 (ADAMTS like 3)
- CROCC (ciliary rootlet coiled-coil, rootletin)
- SLC38A6 (solute carrier family 38 member 6)
- ELK1 (ETS transcription factor ELK1)
- HBS1L (HBS1 like translational GTPase)
- CCND2 (cyclin D2)
- ATP2C1 (ATPase secretory pathway Ca2+ transporting 1)
- TLR5 (toll like receptor 5)
- SRPK3 (SRSF protein kinase 3)
- NMT1 (N-myristoyltransferase 1)
- ACAP1 (ArfGAP with coiled-coil, ankyrin repeat and PH domains 1)
- C5 (complement C5)
- STX1A (syntaxin 1A)
- REG1CP (regenerating family member 1 gamma, pseudogene)
- CDKN1C (cyclin dependent kinase inhibitor 1C)
- BFSP1 (beaded filament structural protein 1)
- CCL25 (C-C motif chemokine ligand 25)
- SLC29A1 (solute carrier family 29 member 1 (Augustine blood group))
- IDH2 (isocitrate dehydrogenase (NADP(+)) 2)
- CD86 (CD86 molecule)
- BAZ2A (bromodomain adjacent to zinc finger domain 2A)
- ACO2 (aconitase 2)
- DICER1 (dicer 1, ribonuclease III)
- MRPL24 (mitochondrial ribosomal protein L24)
- DPT (dermatopontin)
- NR2E3 (nuclear receptor subfamily 2 group E member 3)
- VEGFA (vascular endothelial growth factor A)
- NAXD (NAD(P)HX dehydratase)
- PRELP (proline and arginine rich end leucine rich repeat protein)
- NT5C (5', 3'-nucleotidase, cytosolic)
- APOO (apolipoprotein O)
- NOX1 (NADPH oxidase 1)
- HNRNPH2 (heterogeneous nuclear ribonucleoprotein H2)
- CDKN2C (cyclin dependent kinase inhibitor 2C)
- EBP (EBP cholestenol delta-isomerase)
- CBLB (Cbl proto-oncogene B)
- FBXL5 (F-box and leucine rich repeat protein 5)
- GCAT (glycine C-acetyltransferase)
- MOG (myelin oligodendrocyte glycoprotein)
- CCNC (cyclin C)
- FAM184A (family with sequence similarity 184 member A)
- CHML (CHM like Rab escort protein)
- NOP14-AS1 (NOP14 antisense RNA 1)
- CASKIN2 (CASK interacting protein 2)
- PPP4C (protein phosphatase 4 catalytic subunit)
- FCER1G (Fc epsilon receptor Ig)
- TAX1BP1 (Tax1 binding protein 1)
- NRP2 (neuropilin 2)
- TNFAIP8 (TNF alpha induced protein 8)
- ACAN (aggrecan)
- NPAS1 (neuronal PAS domain protein 1)
- AAK1 (AP2 associated kinase 1)
- XPO7 (exportin 7)
- GIPR (gastric inhibitory polypeptide receptor)
- CALY (calcyon neuron specific vesicular protein)
- CHST5 (carbohydrate sulfotransferase 5)
- MAGI1 (membrane associated guanylate kinase, WW and PDZ domain containing 1)
- ARMH3 (armadillo like helical domain containing 3)
- ARHGAP33 (Rho GTPase activating protein 33)
- P2RY13 (purinergic receptor P2Y13)
- PLSCR2 (phospholipid scramblase 2)
- ATP11B (ATPase phospholipid transporting 11B (putative))
- CCHCR1 (coiled-coil alpha-helical rod protein 1)
- DBP (D-box binding PAR bZIP transcription factor)
- ALPK1 (alpha kinase 1)
- HNRNPH3 (heterogeneous nuclear ribonucleoprotein H3)
- OGDH (oxoglutarate dehydrogenase)
- CIB2 (calcium and integrin binding family member 2)
- DNASE1L1 (deoxyribonuclease 1 like 1)
- CDKN1A (cyclin dependent kinase inhibitor 1A)
- HBB (hemoglobin subunit beta)

Down-regulated or lower (49):
- ABCA5 (ATP binding cassette subfamily A member 5)
- ABCA6 (ATP binding cassette subfamily A member 6)
- ABCC10 (ATP binding cassette subfamily C member 10)
- ADGRL4 (adhesion G protein-coupled receptor L4)
- AHCYL2 (adenosylhomocysteinase like 2)
- APLNR (apelin receptor)
- AQP1 (aquaporin 1 (Colton blood group))
- ARHGAP25 (Rho GTPase activating protein 25)
- BPIFA1 (BPI fold containing family A member 1)
- C2 (complement C2)
- C6orf62 (chromosome 6 open reading frame 62)
- CARD10 (caspase recruitment domain family member 10)
- CARMIL1 (capping protein regulator and myosin 1 linker 1)
- CDC16 (cell division cycle 16)
- CHAT (choline O-acetyltransferase)
- COLGALT2 (collagen beta(1-O)galactosyltransferase 2)
- COMMD8 (COMM domain containing 8)
- DAG1 (dystroglycan 1)
- DICER1 (dicer 1, ribonuclease III)
- DLK2 (delta like non-canonical Notch ligand 2)
- DUSP26 (dual specificity phosphatase 26)
- EXOSC4 (exosome component 4)
- FERMT2 (FERM domain containing kindlin 2)
- GAPVD1 (GTPase activating protein and VPS9 domains 1)
- HOOK2 (hook microtubule tethering protein 2)
- HSPH1 (heat shock protein family H (Hsp110) member 1)
- KCNQ3 (potassium voltage-gated channel subfamily Q member 3)
- MELK (maternal embryonic leucine zipper kinase)
- MMP1 (matrix metallopeptidase 1)
- MTMR7 (myotubularin related protein 7)
- NCK2 (NCK adaptor protein 2)
- NR0B1 (nuclear receptor subfamily 0 group B member 1)
- NR0B2 (nuclear receptor subfamily 0 group B member 2)
- NRAS (NRAS proto-oncogene, GTPase)
- PRKG1 (protein kinase cGMP-dependent 1)
- PRPF18 (pre-mRNA processing factor 18)
- PSMB10 (proteasome 20S subunit beta 10)
- PTPN21 (protein tyrosine phosphatase non-receptor type 21)
- RAB11FIP2 (RAB11 family interacting protein 2)
- RGS10 (regulator of G protein signaling 10)
- RTF2 (replication termination factor 2)
- SH3BP5 (SH3 domain binding protein 5)
- STK38 (serine/threonine kinase 38)
- TBPL1 (TATA-box binding protein like 1)
- TGOLN2 (trans-golgi network protein 2)
- TJP1 (tight junction protein 1)
- TMEM74B (transmembrane protein 74B)
- UBR5 (ubiquitin protein ligase E3 component n-recognin 5)
- UTP25 (UTP25 small subunit processome component)
